Gene list: CRCGN015_HEPG2_48H:J24
Species: Homo sapiens
Database: Harmonizome dataset Carcinogenome Chemical Perturbation Carcinogenicity Signatures
Description: 2,2',5,5'-tetrachlorobenzidine 11.22 um perturbation at 48 h in HEPG2 (Carcinogenome)
Set type: small molecule perturbation
Association: gene-small molecule perturbation associations by differential expression of gene following small molecule perturbation
Measurement: gene expression by L1000 assay

Increased expression (333):
TRIB1, H2BC21, FHL2, ACOT9, SOX4, POLD4, S100A4, IL4R, NANOS3, FAT1, IER3, GRB10, FOSL1, PMAIP1, CDPF1, DSG2, SLC75A1, PSMD2, BCL10, SOCS2, TOMM34, TSPO, MAPK13, H2AC19, TMEM184B,
VAT1, RALB, TIMP2, EPHA2, SMURF2, CTNNAL1, CHIC2, SNX11, TNFRSF21, SFXN3, LOXL1, MICAL1, S100A11, SPSB1, CDS2, MVP, SQSTM1, SLC35F2, CHAC1, PROCR, DHRS7, PPARG, HIF1A, USP3, MYH9,
VPS8, EXOC1, AKAP12, TUBB6, MOK, WDR44, TRIP4, S100A6, SLC25A24, H2AC6, EIF2B2, SERPINE1, ZNF274, NECAP2, ZSCAN9, YEATS2, H2BC12, CTC1, FYN, TRIM13, TNIP2, LRPAP1, PJA1, RHBDF1, PRDM4,
DDRGK1, GTF2B, KDM3A, ITGA5, EIF6, DNAJB2, EHD4, DRAP1, NOP10, GABARAP, NDUFB4, CEMIP2, RABAC1, QSOX1, CLTB, RAB9A, MBD1, BECN1, BIK, MOSPD1, ARHGAP29, ZFP36, HECTD3, TP53I3, ATOSB,
MAP7D1, REXO2, SARS1, KIF3C, ADAM9, VPS37B, JPT1, NME7, MMRN2, IDH3B, OVOL2, TRAFD1, ORMDL2, SPINT1, LRP10, VPS9D1, ATF3, GLRX, RPF1, ITPA, NUDT9, CST7, CD9, SH3GLB1, RALA,
SPON2, STX8, MICALL1, PPP1R11, DDX27, EIF4A2, ZNHIT6, ORAI3, BATF, INPP1, RND3, HCFC1R1, ARL14, RMC1, SRPX, RHOC, ACTN4, CSNK1E, OR10H1, POLL, WDR13, EMC7, KRT18, EDN1, MYO5A,
MAP1S, GBA1, NFE2L1, RAP1B, JOSD1, ZFAND5, YPEL5, WDR47, ARID5A, CSRNP2, RRAGC, LAMTOR5, ARHGAP12, FAM50A, GPN2, MFSD1, PHLDA2, TCEAL4, H2BC5, AHNAK2, SERPINB8, RRAS, TIMP1, PLSCR3, TTC4,
GDI1, DSTN, VEGFC, NDUFS2, BFSP1, FAM32A, KDR, FSTL3, TSG101, MTCH1, MAN2B2, RTL8A, CACNB3, TM4SF1, ISG20, PRKCD, TES, LMNA, QTMAN, RRAGA, VGLL4, SEC61G, KLF4, LDOC1, TSPOAP1,
CAB39, SH3BGRL3, CD151, MYO6, LMBR1L, TAX1BP3, CYP17A1, MEAK7, ZFYVE26, POLI, PYGB, GADD45A, MMP24OS, RAB11A, QPCT, MIDEAS, GTPBP2, GRN, ANXA3, UBE2L6, MAPKBP1, AUP1, DSE, PIP5K1C, BAZ1A,
PTBP2, TMEM53, MMADHC, DOHH, SMAD3, MLLT11, EFL1, MYL12B, OSBPL2, UBE2Q1, HSPB1, ERCC1, MTX1, CLK3, NSFL1C, KCTD17, MSI1, GTF2E2, ZYX, CAPZA1, RTN4, DYNLT3, KCNS3, LOC127933115, PLAUR,
IL1RAPL1, ITGAV, ATP6V1G1, MAP1LC3B, ZBTB17, CHMP5, LIG4, PAFAH1B3, ACVR1, CD2BP2, CTTN, PDCD1LG2, H2BC4, RAB3B, NAGK, EIF2B5, ARMCX1, ZDHHC7, FILIP1L, RBCK1, TUFT1, RAP1GAP2, RNF25, LY96, STN1,
STEAP1B, WSB2, EFHC1, TGIF1, WLS, SEMA4A, ESYT1, SDF2, TTLL7, KRT19, VPS16, JUP, DAD1, ATP6V0E1, FES, NDRG4, CDC42BPB, RAB11FIP5, GULP1, CSGALNACT2, ANKS1A, STX4, PFKP, BIRC7, OSBPL1A,
NCF2, SPATA7, ARHGEF28, VPS4B, RTF2, ABI1, DLGAP4, TMEM134, TOX3, JUN, SERPINB1, FCER1G, COTL1, RNF34, EFNB2, VCL, CLDN4, KDM6B, NBEAL2, EIF3D, SQOR, GAK, MNT, LRFN4, TLR4,
H1-2, MGST3, APMAP, F2RL1, ZNF165, PLK2, HSPA1B, CTSL

Decreased expression (687):
APOA2, APOH, ASF1B, TOP2A, BIRC5, MCM3, PLK1, NEIL3, ASPM, CCNA2, KIF14, UBE2C, CDK1, CCNB2, TROAP, CDT1, MAD2L1, CDC45, HADH, MCM10, CENPE, OIP5, KIF15, BRCA1, KIF4A,
RACGAP1, DHFR, PECR, CDC6, HJURP, MKI67, RFC3, SPAG5, CDC20, PGM1, FEN1, KIF11, SPC25, MIS18A, DTL, TPX2, KIF18B, CENPA, EZH2, ATAD2, FOXM1, EXO1, DLGAP5, C5, MCM6,
HMMR, TRMT5, CDCA3, MCM5, HSPD1, NCAPH, CDC25C, TF, KIF20A, CHAF1A, TMEM97, NEK2, POLD1, HELLS, TTK, B4GAT1, FANCI, NCAPG2, TRIP13, POLK, HMGN2, C3, HMGB2, NUSAP1, DONSON,
CDK2, PSRC1, FANCG, SUV39H1, VDAC1, FANCC, KIF18A, POLA2, GINS2, MAT1A, KIFC1, TK1, A1CF, SKA1, MYBL2, ZWINT, GINS1, DNA2, RPS4Y1, ERCC6L, ADI1, FIRRM, PAH, CDCA8, DBF4,
CASP8AP2, GTSE1, SLC37A4, SHMT1, SERPINC1, USP1, APOM, RRM2, PLK4, MCM4, POLR1A, PSME2, FBF1, PYGL, TEDC2, CHAF1B, ATAD5, ADH6, CEP57, PHGDH, LMNB1, SERPINA4, NUP85, BORA, CCNB1,
PARP1, SLC2A4RG, MSH2, WDR76, MTHFD1, RFC2, NCAPD3, PRC1, UXT, SLC30A10, APOC3, PBK, NCAPD2, KIF23, NDC80, MTTP, CPB2, DUT, DEPDC1, MSH6, GGCT, CCNF, TMPO, SULT1E1, RAB4A,
UNG, RRM1, GGH, RFWD3, BARD1, CKAP2, KLHDC2, MCM7, SLC2A2, S100B, PTTG1, CCL16, CBX5, SLC17A2, ITIH2, CENPI, FBXO5, UCHL5, LSM4, HAT1, MPHOSPH9, SERPINF2, AUNIP, BLMH, DMAC2L,
KDELR1, GPHN, PSIP1, H2AZ2, LBR, SHCBP1, HSDL2, GSTCD, KIF22, AGXT, NUP210, BUB1, SESN1, CDC25A, SOAT2, E2F8, ARHGAP11A, ISOC1, DSCC1, DSN1, THOP1, NEMP1, AMBP, CDKN3, RAD51AP1,
ORC6, LSM6, MBL2, PCLAF, E2F1, INCENP, SNRPA, PARPBP, CEP55, KYAT1, MYO19, NUCKS1, SERPINA7, TAF5, KIF20B, SMC4, PAXIP1, SLC5A6, LSM5, SERPINA10, PPP2R5D, CDC23, NUDT1, POLE2, POLA1,
GINS4, EML4, RAD54L, FKTN, PROM1, WDHD1, AGMAT, CDC25B, RFXAP, NASP, ANAPC1, MCMBP, ALDH4A1, GAS2, UBR7, PAICS, RBMX, AHSG, CENPU, CERS1, SLC25A13, MBNL3, CA5A, RBL1, SPDL1,
SULT2A1, MELK, S100PBP, SUZ12, NSMCE4A, APOA1, FTCD, CNTLN, PLP1, C8A, AURKB, PIPOX, CENPM, PRUNE1, NT5DC2, SLC25A20, SLC25A1, TDP1, ATP1B2, SERPIND1, DNAJC9, NUCB2, PRDX5, KNG1, AGPAT3,
DTYMK, MOCS2, CHEK2, PMP2, TIMELESS, CENPF, TACC3, HMGA2, H2AX, HPR, RHBG, ZNF552, ALAD, POLE, AKR1D1, PDSS1, KHK, ANAPC15, PCF11, APLNR, ANP32B, IPO5, HMGCS1, POLE3, PIP4K2B,
CDC42EP4, MPC2, TOMM70, FGA, HACL2, SKI, SRMS, CFI, DENND1C, RIDA, PSAT1, NSD2, ZWILCH, ASGR1, ELP4, RXRA, TBP, TCOF1, FABP1, SLC7A9, ZNF318, CENPN, ABCB6, DCK, DDX51,
PURA, ST20-MTHFS, CEP85, RGN, UBE4B, ALDH8A1, BLM, STIL, SLC35D1, CARD8, EPB41L2, TFDP1, SDHB, ALDH5A1, RECQL4, ORM2, VRK1, MYCBP, C4BPB, FOXRED2, METTL16, ABCD3, ADH5, SIPA1L1, RAD51,
DNMT3B, TADA2A, GDPD2, SMIM8, SERPINA3, SH3D19, HEBP1, PSME1, MVD, F7, MXD3, APIP, CLASP2, ARF1, GCSH, FGF1, L2HGDH, STMN1, CSE1L, TEX30, PON1, PRKCB, ARL5A, CKAP5, SETD6,
PHTF2, SMC1A, SNX5, EPB41L5, MAGT1, HMGB1, PLAC8, SLC22A5, MLC1, MIS18BP1, AQP4, CWF19L1, RPA3, SLC27A2, CHURC1-FNTB, ATF7IP2, SLC1A3, SRP9, SFXN1, FAM107A, BUB1B, TRIM25, FAM169A, NUP62, METTL8,
ABCG5, GJB1, CEP43, EMID1, CCNT1, RMI1, NIF3L1, PDZK1, PSMG1, POLR1G, WDR62, EXOSC8, CCL20, GINS3, CRYL1, GRID1, SPOUT1, QSER1, CPAP, TBC1D12, HTD2, PTP4A2, PM20D1, SCN1A, TMEM267,
PSMC3, APOB, PRMT1, NPY, UBAC1, ABCG4, SCARA3, PPIH, FBXO31, LIME1, ATL2, PRKDC, RNASEH2B, UPB1, SCRG1, CDK6, GAMT, CYP27A1, XPO7, PLG, OSBP2, CLDN15, ANP32E, CYP2C9, POLD2,
CCDC15, TTLL4, DAND5, KLF13, COL9A1, MSH3, FANCA, TRIM66, HGD, FZD7, CES3, RFX7, OR12D2, COX16, MLEC, TTF2, ZBTB24, CA14, NCKIPSD, PCNT, BRIX1, NEK4, SLC30A5, SAA4, KANSL1,
TUBG1, NHEJ1, LRIG1, PDS5B, CYP1B1, STX17, MNS1, NNT, MAP3K7, BNIP3, UGT2B10, NUP133, HAUS7, NUP37, GYG2, CYP3A4, RAB33B, PSMC3IP, TPM3, PKNOX1, UBA2, AKT2, TDO2, CLN6, FAM168A,
GALK1, FMO5, SAC3D1, CEP76, SPCS2, PREB, DDX11, TMEM38B, KRCC1, COPZ1, CD1C, EPHX2, ALDH9A1, EHHADH, OTC, UBE2O, SLC2A10, PIMREG, TIPIN, LTA, ITGB3BP, SHQ1, ELOVL6, CMPK1, IPO7,
EPCIP, UTP20, TRAIP, CDKN2C, ST3GAL6, TFAM, SEC13, SLC17A1, ATP5MC3, GDPD5, ZNF83, NANOS2, ZNF443, EIF2S3, ASRGL1, SLC25A40, DHRS11, CEP72, C4BPA, MPC1, PIGZ, CCDC88A, SERPINA6, CFHR5, CD1E,
TMED10, FGL1, IFRD2, LRPPRC, PAAF1, DHCR24, PCBP2, CD244, APOC2, POLR2D, SRSF3, ELSPBP1, PUS1, CAPN7, HAUS4, TYRO3, HPX, CTNND2, C1S, CNNM3, TUBD1, ADD3, ENTPD7, AVPR1B, ABL1,
CHKA, TAF4B, PENK, ETNPPL, TESK2, PPP5C, AKAP7, FGFR3, CANX, DCPH1, CHRNA9, OSBPL11, EDIL3, B4GALT6, FCHSD2, PKLR, SLC19A1, AHCY, FKBP3, HGH1, LCT, EIF4EBP2, PNPLA3, CEBPA, RPH3A,
GLDC, ALDH6A1, SIVA1, TRAPPC3, RPIA, APBA1, RBM14-RBM4, CHD1L, PSMC6, MYF6, ACTN2, ALDH18A1, PTCD3, SEMA4G, URB2, DDX39A, PTPRZ1, SRBD1, PDHA1, TMEM106C, C2CD5, UQCR10, FOXN2, HNRNPA3, KNTC1,
HAAO, TTC13, TNF, TRIM15, IARS2, RTRAF, LIPC, BAHCC1, STRN, NAA15, SLC26A2, NUDT3, HPD, PRODH2, TMT1A, NCOA3, PA2G4, NR1H4, BCAT1, HNRNPUL2, ECHS1, NIPSNAP1, PLA2G2A, DCAF11, NRF1,
SNRNP25, ELAVL1, FBLN5, DPF3, AK4, RNFT2, OSGEPL1, TTR, COASY, ORM1, DCAF7, ARL6IP1, TCTN2, NEO1, CCDC85C, CYP7A1, PLPBP, IMPA2, FN3KRP, FXYD1, GBA3, MRPL16, DMBT1, SORL1, SORD,
TMEM209, MCCC2, ATP7B, CSTF3, ZNF551, DUSP9, RFC4, DHCR7, ERC1, TMEM260, GPT, PCYT2
